# CPC006 HA1E 24H-bo2 (inhibits rad51)-40.0

Organism: Homo sapiens
Source: Enrichr library LINCS L1000 Chem Pert
Set type: genes differentially expressed after treatment with a drug or compound
Resource: https://clue.io/

Up-regulated or higher (92):
- AAGAB (alpha and gamma adaptin binding protein)
- ABHD5 (abhydrolase domain containing 5, lysophosphatidic acid acyltransferase)
- ADAM22 (ADAM metallopeptidase domain 22)
- ADAM23 (ADAM metallopeptidase domain 23)
- ADH5 (alcohol dehydrogenase 5 (class III), chi polypeptide)
- ADH7 (alcohol dehydrogenase 7 (class IV), mu or sigma polypeptide)
- ALDH3A2 (aldehyde dehydrogenase 3 family member A2)
- APOB (apolipoprotein B)
- APOE (apolipoprotein E)
- ARHGEF6 (Rac/Cdc42 guanine nucleotide exchange factor 6)
- ASGR1 (asialoglycoprotein receptor 1)
- ASRGL1 (asparaginase and isoaspartyl peptidase 1)
- BAX (BCL2 associated X, apoptosis regulator)
- BMERB1 (bMERB domain containing 1)
- BMP7 (bone morphogenetic protein 7)
- BSPRY (B-box and SPRY domain containing)
- BTF3P11 (basic transcription factor 3 pseudogene 11)
- BTN3A3 (butyrophilin subfamily 3 member A3)
- C2CD5 (C2 calcium dependent domain containing 5)
- CACTIN (cactin, spliceosome C complex subunit)
- CCDC22 (CCC complex scaffolding subunit CCDC22)
- CCDC85B (coiled-coil domain containing 85B)
- CCL25 (C-C motif chemokine ligand 25)
- CDH3 (cadherin 3)
- CDHR1 (cadherin related family member 1)
- CGGBP1 (CGG triplet repeat binding protein 1)
- CKS2 (CDC28 protein kinase regulatory subunit 2)
- CLNS1A (chloride nucleotide-sensitive channel 1A)
- CNTNAP2 (contactin associated protein 2)
- COL1A1 (collagen type I alpha 1 chain)
- COL1A2 (collagen type I alpha 2 chain)
- COL7A1 (collagen type VII alpha 1 chain)
- CPA4 (carboxypeptidase A4)
- CYP2W1 (cytochrome P450 family 2 subfamily W member 1)
- DICER1 (dicer 1, ribonuclease III)
- DNAJC8 (DnaJ heat shock protein family (Hsp40) member C8)
- DPYSL3 (dihydropyrimidinase like 3)
- DTL (denticleless E3 ubiquitin protein ligase adapter)
- DTNA (dystrobrevin alpha)
- EDA (ectodysplasin A)
- EML3 (EMAP like 3)
- FUT1 (fucosyltransferase 1 (H blood group))
- GAPDH (glyceraldehyde-3-phosphate dehydrogenase)
- GSDME (gasdermin E)
- GYS1 (glycogen synthase 1)
- HAVCR1 (hepatitis A virus cellular receptor 1)
- HDAC6 (histone deacetylase 6)
- HFE (homeostatic iron regulator)
- HSD17B11 (hydroxysteroid 17-beta dehydrogenase 11)
- HSP90B1 (heat shock protein 90 beta family member 1)
- HSPH1 (heat shock protein family H (Hsp110) member 1)
- HTT (huntingtin)
- IGHM (immunoglobulin heavy constant mu)
- IL17RC (interleukin 17 receptor C)
- INVS (inversin)
- ITGBL1 (integrin subunit beta like 1)
- KLHL27 (kelch like family member 27)
- KRT5 (keratin 5)
- LAMA3 (laminin subunit alpha 3)
- LMO4 (LIM domain only 4)
- MAPRE3 (microtubule associated protein RP/EB family member 3)
- MELK (maternal embryonic leucine zipper kinase)
- MGC12488
- MPC2 (mitochondrial pyruvate carrier 2)
- MSH6 (mutS homolog 6)
- MVB12B (multivesicular body subunit 12B)
- NREP (neuronal regeneration related protein)
- NRIP1 (nuclear receptor interacting protein 1)
- PCDH7 (protocadherin 7)
- PLA2G2E (phospholipase A2 group IIE)
- PMM2 (phosphomannomutase 2)
- PSMA2 (proteasome 20S subunit alpha 2)
- PSMF1 (proteasome inhibitor subunit 1)
- PTK2B (protein tyrosine kinase 2 beta)
- RBFOX1 (RNA binding fox-1 homolog 1)
- RBM15B (RNA binding motif protein 15B)
- RNF34 (ring finger protein 34)
- RPS6KA1 (ribosomal protein S6 kinase A1)
- SLC14A2 (solute carrier family 14 member 2)
- SLC25A46 (solute carrier family 25 member 46)
- SMC1A (structural maintenance of chromosomes 1A)
- SNCA (synuclein alpha)
- SYNGR3 (synaptogyrin 3)
- TJAP1 (tight junction associated protein 1)
- TRIB1 (tribbles pseudokinase 1)
- TRPV6 (transient receptor potential cation channel subfamily V member 6)
- TUBB6 (tubulin beta 6 class V)
- UBE2L6 (ubiquitin conjugating enzyme E2 L6)
- WASHC3 (WASH complex subunit 3)
- ZNF586 (zinc finger protein 586)
- ZNF821 (zinc finger protein 821)
- ZNF83 (zinc finger protein 83)

Down-regulated or lower (168):
ATF7IP, GRN, B3GALT2, AGRN, HMGCS1, GPR63, REX1BD, DNAI2, DHX9, CCNC, AGTR1, ITGB6, CCL5, CTAGE11P, SSBP2, MARS1, COCH, CYP2A6, KIAA0509, PPIL2, BIRC2, GMNN, POP4, APMAP, ALPL,
ASIP, ADRA1A, PPP1R14B, KATNA1, CDC14B, DEFB1, COPZ2, SMNDC1, BTD, NR2E3, ARID5B, BEX4, CUL9, CPA2, ERBB3, FLJ42627, PSMG1, GTF2E1, CD7, CARMIL1, P2RY2, DAAM2, P4HA2, RGS2, ARPP19,
ITGB5, ANGPT2, HFE, SPDL1, LOXL3, NUP133, TRAM2, LAMB4, ARL4D, HOMER2, ELOC, COPS8, KCTD5, TCP11L1, LOC220594, TMED10, DFFB, CACNG5, HLA-DRA, ATG4A, COPE, CETN2, CALU, RNH1, AKR1C3,
LHCGR, ADAMTS7, CERS4, WSB2, GORASP2, KCNJ12, CTSZ, MIR9-1HG, ADSL, NQO2, CTTN, CCDC88A, RBCK1, COL4A3, TSC22D3, ALG6, NRIP3, CHML, BCLAF1, MFNG, PPIA, CCND2, ARSD, ACAA2, NPY4R,
NRXN2, DCAF8, GUF1, TIPARP, DKK3, EPS8L2, CTNND1, CCL18, COX7C, CPNE6, EHMT1, ID4, DPYD, PPP2R5D, CPS1, XBP1, LRRC15, WNT7A, CALR, PSMD9, CILP, ERAL1, P2RY14, CAMSAP1, CAPN3,
ZNF10, FBXO9, ACTG1, PIGB, LYRM1, CDKN2D, PIN1, CDC25A, C11orf71, EDA2R, PROM1, F11R, TMEM230, COPZ1, MAPKAPK2, FBXL12, ASPH, GMFB, NPHP4, CDKL3, C8A, OGFRL1, EIF3M, AKT1, CDH6,
POU3F2, ASGR2, DCK, KIFBP, C14orf93, AOX1, ASIC2, ADAM17, BAP1, H4C4, SPAG7, MCUR1, DOCK9, FNDC4, ENPP1, DCAF11, CHRNA4, TSKU
